Organism: Homo sapiens
Source: Enrichr library Sciplex Drug Perturbation Signatures 2025
Set type: genes differentially expressed after treatment with a drug or compound
Resource: https://jaspar.elixir.no/

Up-regulated or higher (499):
ABAT, ABCA12, ABHD2, ABL1, ACIN1, ACSS2, ADCY1, AEBP2, ALCAM, ALDH5A1, AMBRA1, AMMECR1, AMZ1, ANKRD11, ANKRD17, ANKRD46, ANKRD50, ANKS1B, AOPEP, AP2A2, AP4E1, APPBP2, AREG, ARFGEF1, ARHGAP29,
ARHGEF28, ARID2, ARID5B, ARPP19, ATF6B, ATF7IP, ATOSA, ATP11B, ATP13A3, ATP5F1D, ATXN2, ATXN7, AUH, BABAM2, BAZ2B, BBX, BCAR3, BCAS3, BCAS4, BCKDHB, BCL2L1, BICRAL, BPTF, BRD3, BRD7,
BRWD3, CALCR, CAND1, CATSPERG, CCSER1, CCT4, CD2AP, CDC42BPA, CDH18, CDPF1, CEMIP2, CENPF, CENPP, CHD1, CHD4, CHPF, CLASP2, CLIP1, CLU, CNKSR3, COG8, COL4A5, COX5B, COX6C, CRCP,
CREB3L4, CRYL1, CSTF1, CTNNA3, CTNND2, CTSA, CYP20A1, CYRIB, DCAF6, DCTN4, DDX5, DEK, DENND5A, DEPTOR, DFFA, DIS3L2, DLG1, DLGAP4, DNAAF9, DNAJB14, DNAJC13, DNMBP, DPEP2, DPP3, ECHDC1,
ECPAS, EEIG1, EEIG2, EFNA5, EI24, EIF2B2, EIF4G3, ELF2, ELK4, ELOVL2, ELP4, EML5, EMP2, ENO1, EP300, EP400, EPHA6, ERBB4, ERC2, ERP44, ESR1, ETFA, EVL, EXOC4, FAM193A,
FAR1, FARP1, FBP1, FBXL17, FBXL18, FBXO22, FBXW11, FCHO2, FGF12, FHIP1A, FKBP15, FLNB, FMN1, FNBP4, FOXO3, FRMD5, FRS2, FUT8, GALNS, GATA3, GATAD2A, GATAD2B, GDE1, GDI2, GFPT1,
GLCCI1, GLS2, GNA12, GNAI2, GNAS, GNB1, GNGT1, GNS, GOLGB1, GOLPH3, GPBP1, GPC6, GPD2, GREB1, GRIK5, GRTP1, GSPT1, GSTM3, GXYLT1, H2BC8, H4C8, HDAC2, HEATR6, HELLS, HIF1A,
HNRNPA2B1, HNRNPL, HS6ST3, HSPA4, HSPB1, HUWE1, ICE1, IGFBP4, INTS6, IP6K1, IRS1, ITPK1, JAK1, KDM5A, KHSRP, KIAA1217, KIF21A, KIF27, KIF2A, KIF3A, KIF5B, KLHL24, KLHL8, KMT2C, KMT5B,
KPNA1, KRT18, KRT19, KRT8, KTN1, LARGE1, LLGL2, LMTK2, LMX1B, LRBA, LRFN5, LRP1B, LRRC28, LRRC58, LRRFIP1, LUC7L3, LURAP1L, LYPD6B, MACROD2, MALRD1, MAN1A2, MAN2C1, MAP4K3, MAPK1, MAST4,
MBNL2, MDM4, MED12, MED13, MED14, MED6, MEGF9, METAP2, METTL9, MGAT5, MKRN1, MMAB, MMP16, MON2, MSH3, MYH9, MYL12B, MYO5C, MYO6, MYOF, NAALADL2, NBEAL2, NCKAP5, NCOA4, NCOA6,
NDUFS8, NECAB1, NEDD9, NFE2L2, NLK, NMT1, NOL9, NR6A1, NRCAM, NRF1, NRIP1, NUBPL, NXNL2, OGDH, OPHN1, OSBPL1A, OSBPL8, PABPC1, PAN3, PARD3, PARD6B, PBRM1, PCNX1, PCNX4, PDCD4,
PDXDC1, PDZRN3, PEBP1, PFDN5, PGM3, PGR, PHYKPL, PIGU, PIGX, PIK3CB, PIK3R1, PIK3R4, PJA2, PLCB1, PLCB4, PLEKHG3, PLXDC2, PMEPA1, PNISR, PNPLA8, PPFIBP1, PPHLN1, PPIG, PPIL3, PPM1D,
PPP6R3, PRDX1, PREX1, PRKCE, PRPF8, PSMA4, PSMB7, PSMC2, PSME3IP1, PTBP2, PTPN4, PTPRA, PTPRG, PUM2, QARS1, QKI, R3HDM2, RAB3GAP1, RAB7A, RABEP1, RAD23B, RALGAPA1, RALGPS2, RASSF8, RB1CC1,
RBBP7, RDX, RELL1, REV3L, RGS6, RIC8B, RMND1, RNF13, RNF130, RNPS1, ROBO1, RPL7, RPS15A, RSL24D1, RUFY1, S100A11, SACK1B, SARS2, SBF2, SBNO1, SCAF11, SCAI, SDC4, SDK1, SELENOS,
SEMA5A, SEPTIN11, SETD3, SFXN2, SGMS1, SH3KBP1, SHROOM2, SHTN1, SIAH2, SKI, SLC12A2, SLC19A2, SLC24A3, SLC25A25, SLC25A29, SLC26A2, SLC38A1, SLC38A2, SLC39A6, SLC6A14, SLC7A5, SLC7A6, SLC9A2, SNTB2, SOCS4,
SORCS2, SORT1, SPATA13, SPINT2, SPNS1, SPOP, SPTSSB, SQLE, SREBF1, SREBF2, SRGAP1, SRSF4, SSBP2, ST6GALNAC2, ST7L, ST8SIA6, STARD13, STC2, SUCO, SULF2, SUMF1, SURF4, SYCP2, SYNRG, SYT1,
TACC1, TADA3, TAF7, TANC1, TAOK3, TAPT1, TASOR, TASP1, TBC1D5, TBC1D9, TBC1D9B, TBL1XR1, TBX2, TCEAL4, TCFL5, TFAP2C, THRB, THSD4, TJP1, TJP3, TKT, TLE3, TLE5, TM9SF3, TMEM123,
TMEM131, TMEM131L, TMEM135, TMEM164, TMEM229B, TMEM64, TMLHE, TMPRSS4, TMTC2, TNPO3, TNRC18, TOGARAM1, TOP2A, TOPORS, TOR1AIP2, TPD52L1, TRAK1, TRIM37, TRIP12, TRPM7, TRUB2, TSPAN14, TTC3, TULP4, TXNDC15,
TXNRD2, UBAP2, UBE2E1, UBE2H, UBE2K, UBL4A, UBN1, UBR5, UGCG, ULK1, UPF2, USP39, USP48, VAMP8, VAPB, VAV3, VEZF1, VGLL4, VIRMA, VPS13A, VPS41, WASHC2A, WASHC2C, WASHC4, WASHC5,
WDR26, WDR70, WIPF1, WSB2, WWOX, WWP2, XPC, XPR1, XRN1, YAF2, YTHDF3, YY1, ZBTB41, ZFAND6, ZFC3H1, ZFYVE16, ZMYM2, ZMYND8, ZNF141, ZNF148, ZNF280D, ZNF516, ZNF800, ZNF91

Down-regulated or lower (499):
ABCC1, ABCC3, ABR, ACACA, ACAP2, ACTG1, ACTN1, ADCY9, ADGRG6, ADGRL1, ADNP, ADRM1, AFF4, AFG2A, AGAP1, AGO2, AGR2, AK1, ANAPC5, ANGEL1, ANKRD28, AP1G1, AP1M2, APBB2, APRT,
ARID1A, ARSG, ASAP1, ASAP2, ASCC2, ASH1L, ASPM, ATAD2, ATP6V0E1, ATP8B1, ATP9A, ATXN10, AUTS2, BAIAP2L1, BASP1, BAZ1A, BCL2, BCL9L, BCLAF1, BIRC6, BMP7, BRCA1, BRCA2, BRI3BP, BRIP1,
BRK1, BTBD7, BTBD9, CA12, CACNG4, CADM1, CALM2, CALR, CAPNS1, CAPZB, CBFA2T3, CBL, CBX1, CCDC47, CCDC57, CCND1, CCNF, CD81, CDC25C, CDC73, CDH15, CDK13, CDK19, CDK5RAP2, CELSR1,
CENPB, CENPE, CERS6, CHURC1, CKAP5, CLEC16A, CLPTM1, CLSTN1, CLTC, CMIP, CMSS1, COBL, COBLL1, COMMD1, COPE, COX4I1, COX7A2, COX8A, CSDE1, CTNND1, CUX1, CYB561, CYBA, DAPK3, DCTN2,
DDX6, DEAF1, DGKH, DHDDS, DHX9, DIDO1, DIP2B, DLGAP5, DNAJB1, DNAJC22, DNASE2, DNM2, DOCK6, DOP1B, DRAP1, DUSP16, DYNC1H1, E2F3, ECE1, EEF2, EIF1, EIF2AK2, EIF3B, EIF4B, EIF4G1,
EIF4G2, ELAPOR1, EPB41, EPCAM, ERGIC1, ESCO1, EXOC6B, EYA2, EZR, FANCC, FAU, FDPS, FLII, FLNA, FNDC3A, GALNT10, GAPDH, GAREM1, GFOD2, GLG1, GNA14, GNAQ, GON4L, GPATCH8, GRB2,
GSE1, GSTZ1, GTF2IRD1, H1-10, H3-3B, HCFC1, HDGF, HDGFL3, HDLBP, HELZ2, HEXA, HIP1, HIVEP3, HLA-A, HLA-E, HLCS, HNRNPC, HSBP1, HSP90AA1, HSP90AB1, HSP90B1, HSPD1, IDH2, IFI27, IFI6,
IFITM3, IGF1R, IGFBP5, IMMP2L, IQANK1, IQGAP1, ISG15, ITFG1, ITGB1, ITGB4, ITGB5, ITGB6, ITPKC, JARID2, JMJD1C, JUP, KCNK6, KDELR1, KDELR2, KDM2A, KDM2B, KIF11, KLF6, KNL1, KNOP1,
KPNA2, KPNA6, KPNB1, KRT10, LAPTM4B, LDHA, LDLR, LGALS3BP, LOC112694756, LPP, LRRFIP2, LY6E, MACF1, MAGED2, MAP3K20, MAP3K5, MBOAT7, MCM3AP, MDN1, MECP2, MED12L, MED13L, MEIS1, MGMT, MIB1,
MICU1, MIS18BP1, MKI67, MLLT10, MROH1, MRPL13, MRPS23, MRTFA, MYH10, MYL6, MYO10, MYO1E, MYO5A, MYO5B, NARS2, NCAM2, NCK1, NCOA2, NCOA3, NCOR1, NDUFA13, NEBL, NF2, NHERF1, NIN,
NIPAL2, NIPBL, NOLC1, NOP58, NR2F2, NR3C1, NT5C2, NT5C3A, NTN1, NUDC, NUP107, NUP153, NUP210, NUSAP1, OAS3, ODF2, OGFR, OLA1, OSBPL10, OTUD7B, OXNAD1, OXR1, PAAF1, PACS1, PARN,
PARP14, PAWR, PBX3, PCMT1, PCNX2, PCSK6, PDIA3, PDS5A, PDXK, PFKL, PFN1, PGRMC2, PHF21A, PI4KB, PIBF1, PIP4K2A, PIP5K1A, PITPNB, PITPNC1, PKM, PKN1, PKN2, PKP4, PLEKHA6, PLEKHA7,
PLXNB2, PML, POGZ, POLR1A, POM121C, POTEF, PPM1G, PPM1L, PPP1R12A, PPP1R15B, PPP3CA, PPP4R3B, PRDX5, PRELID1, PRIM2, PRKAR2A, PRKCSH, PRKDC, PRKRIP1, PRPF6, PRR11, PRR14L, PRRC2C, PSEN1, PSMD7,
PTEN, PTGES2, QTMAN, RAB10, RAB5A, RACK1, RAD18, RAD51B, RAD51C, RALGDS, RANBP17, RASAL2, RBM47, RBMS1, RERG, RFWD3, RGS3, RHEB, RHOBTB3, RHPN2, RNASE3, RNF103-CHMP3, RNF121, RNF149, RNF216,
RPL10A, RPL12, RPL13A, RPL15, RPL18, RPL26, RPL28, RPL29, RPL3, RPL30, RPL32, RPL34, RPL36, RPL36A, RPL37, RPL37A, RPL38, RPL6, RPL8, RPLP0, RPLP1, RPLP2, RPS11, RPS15, RPS16,
RPS17, RPS19, RPS2, RPS21, RPS23, RPS25, RPS28, RPS29, RPS5, RPS6, RPS9, RRP15, RSBN1, RSRC1, RTN3, RTN4, SEC23A, SEC63, SEL1L, SEMA3B, SEMA3C, SEPTIN9, SF3B3, SH3RF1, SHISA9,
SIDT1, SIL1, SKA2, SLC10A7, SLC25A1, SLC25A3, SLC31A1, SLC39A11, SLC43A2, SLC4A7, SLC6A4, SLC7A1, SLCO3A1, SMAD3, SMURF1, SMURF2, SMYD3, SMYD4, SON, SPATS2, SPICE1, SPIDR, SPPL2A, SRRM2, SSBP3,
SSR4, ST3GAL1, STAT1, STRBP, SUPT6H, SYNE2, SYNGAP1, SYT10, SYT12, TAF3, TASOR2, TCF7L2, TFF1, TFF3, TGOLN2, THOC7, TIAM1, TIMP1, TMEM120B, TMEM150C, TMEM245, TMOD3, TMPO, TMSB10, TMSB4X,
TOM1L1, TOP1, TPI1, TPM3, TPM4, TPT1, TPX2, TRA2A, TRIM28, TRIM56, TRIP11, TTC17, TUBA1B, TUBA1C, TUBB, TUBD1, U2SURP, UBA1, UBE2D2, UBE2D3, UBE3A, UBTF, UBXN7, UIMC1, UNK,
USP25, USP37, USP54, UVRAG, VAV2, VCL, VMP1, WSB1, XPO1, XPO5, XYLT1, YEATS2, YWHAE, YWHAQ, ZBTB35, ZFHX3, ZNF106, ZNF512B, ZNF562, ZNF609, ZNF652, ZNF730, ZRANB3, ZYG11A

Set: MCF7 ENMD-2076 100NM 24H
